Gene set: CRCGN009_HEPG2_24H:J24
Species: Homo sapiens
Database: Harmonizome dataset Carcinogenome Chemical Perturbation Carcinogenicity Signatures
Description: disodium 2-({4-[ethyl(3-sulfonatobenzyl)amino]phenyl}{4-[ethyl(3-sulfonatobenzyl)iminio]-2,5-cyclohexadien-1-ylidene}methyl)benzenesulfonate 0.65 um perturbation at 24 h in HEPG2 (Carcinogenome)
Set type: small molecule perturbation
Association: gene-small molecule perturbation associations by differential expression of gene following small molecule perturbation
Measurement: gene expression by L1000 assay

Increased expression (26):
- ABCC5 (ATP binding cassette subfamily C member 5)
- P4HTM (prolyl 4-hydroxylase, transmembrane)
- DYNLT3 (dynein light chain Tctex-type 3)
- CHMP6 (charged multivesicular body protein 6)
- NUDT9 (nudix hydrolase 9)
- MAPKAPK5 (MAPK activated protein kinase 5)
- RPP38 (ribonuclease P/MRP subunit p38)
- MLLT11 (MLLT11 transcription factor 7 cofactor)
- CASP2 (caspase 2)
- GSTZ1 (glutathione S-transferase zeta 1)
- LCN2 (lipocalin 2)
- PRKCH (protein kinase C eta)
- GPATCH8 (G-patch domain containing 8)
- ABHD6 (abhydrolase domain containing 6, acylglycerol lipase)
- FPGS (folylpolyglutamate synthase)
- GPER1 (G protein-coupled estrogen receptor 1)
- CCNF (cyclin F)
- VGLL4 (vestigial like family member 4)
- CDPF1 (cysteine rich DPF motif domain containing 1)
- VPS28 (VPS28 subunit of ESCRT-I)
- CCL2 (C-C motif chemokine ligand 2)
- CEP57 (centrosomal protein 57)
- JADE2 (jade family PHD finger 2)
- PIH1D1 (PIH1 domain containing 1)
- TBP (TATA-box binding protein)
- CHN1 (chimerin 1)

Decreased expression (25):
LDHD ZNF586 KDM3A SCAND1 NISCH CDC20 COG2 PRPF4 OXA1L CCNB2 CNDP2 EIF5 TRIB3 GNAS ZMIZ1 STAMBP IDH1 CCNB1 DDIT4 HYOU1 CASP7 UBE3C FBXL12 NRIP1 SNX11
